Gene set: GSE156903 Vehicle-vs-Voclosporin Hs Islet
Species: Homo sapiens
Database: Enrichr library Diabetes Perturbations GEO 2022
Study: GSE156903
Set type: genes differentially expressed in disease samples or models against controls
Resource: https://appyters.maayanlab.cloud/#/Gene_Expression_T2D_Signatures

Up-regulated or higher (164):
HAP1, PWP2, CARTPT, SLC14A1, CTAGE9, PCK1, SLC6A11, NDUFC2-KCTD14, BRDT, LRRN4CL, NR4A3, MPP4, NOTO, DGKK, PRRT4, WNT9B, LGI2, IAPP, NPIPA7, NIPAL4, NPIPB6, SYT16, KLK10, CD164L2, PGAM2,
BIN2, RPEL1, POLR2J2, POC1B-GALNT4, PTGES3L-AARSD1, PTGIS, SAA2, CRIPTO3, PGC, TMEFF2, TSSK3, STMND1, GOLGA8O, DMRT2, SLC18A3, GABRP, MUC13, PYY, SFRP4, NPIPA5, PRSS35, DKK2, TMEM52B, FDCSP, NLRP3,
CXCL10, CRISP2, GAST, GPR6, OVOL1, SYCP1, FIBCD1, TCN1, RNASE2, ACKR4, HSPB3, TMEM82, KRT6A, KLHL41, NEDD8-MDP1, MUC17, CXCL9, CSN3, SMOC1, EGLN3, ECEL1, ADGRG4, NKX2-8, LGSN, CCDC73,
VWA7, HP, GP1BB, NPAS4, BATF, CRISP3, ST8SIA6, SNURF, HSPB7, EVI2B, MMP3, SIK1, ERFE, CRYM, BUB1B-PAK6, F2, TCAP, CA9, FAM163A, TRIM54, CRABP2, MEPE, IGFBP1, F13A1, PLA2G2A,
SYT5, LTB, REP15, PIGY, LY75-CD302, BEAN1, MTTP, CCKAR, CCDC184, PTGS2, OMG, NEU4, IGFBP5, TFF2, SPDYA, G6PC2, YIPF7, GPR179, ANGPTL7, REM1, PRG2, CCL15, ABCG5, GABBR2, CCDC13,
PDK4, CP, IL2RG, GPR3, NR4A2, VSIG4, LRRC7, SERINC4, TP53TG3D, FNDC9, CCL16, PTPRCAP, TNFSF12-TNFSF13, PGA5, TBC1D26, PKP1, FOXD4, TAC1, GALNTL6, FGF20, CAPN8, KRT5, TRH, ITIH3, PGA4,
ADM5, WNT8B, TAS2R14, GCSAML, PPP1R3G, CCL26, MYBPC2, MGP, CTAGE8, TRPM1, GUCY2D, MMP12, BNC1, DIO3

Down-regulated or lower (146):
OGN, TNIP3, CYP4B1, RAD51, CASP12, MAGEB17, ADH4, SLC30A3, PADI4, TMEM210, CORO7-PAM16, TAL2, FRMD1, CDC20B, APOA1, GRIK3, CCIN, FOXI3, ANKUB1, INMT, LY9, GAGE1, NANOGNB, ZNF474, AQP8,
PLG, SLC5A10, CDRT4, PLN, UGT1A1, SOX2, NLGN4Y, NLRP8, FBP2, ZNF730, STPG3, ZNF541, SIGLEC14, NELL2, NUTM2G, ANLN, MFAP5, CPLX3, LST1, LILRB3, ARR3, RAET1E, SYN2, MATN1, TNFRSF6B,
MUSTN1, MYH7B, GOLGA6L22, ACSM6, IL17C, NUTM2E, PRR23C, KRT79, TSACC, GPR18, ADGRL3, SLC32A1, COX4I2, RUMY4, PROK1, OR1R1, GZMB, SLC9C2, UCP3, TBC1D3L, AURKB, MROH9, SULT1A2, CORT, FOXI2,
SCN11A, ADAM11, CEP55, SSUH2, KRT32, DTL, TMSB4Y, HOXC8, HSPA6, SPDYE18, HIF3A, UTY, C4B_2, HRCT1, ZNF80, LBP, LRRD1, ABHD14A-ACY1, LY6D, SLC12A3, MAGEA10, CXCR5, MAS1, FAM186B, FOXD3,
RASL11B, FCHO1, SPDYE5, SLC13A2, AFM, CYP4F12, RBFOX1, REN, DGCR6, TBX15, KLHL38, ANKRD33, UBE2U, SPC24, KCNAB3, MAK, LILRB5, INSL6, TYR, CCDC60, FCGR2C, CDK3, NPIPB11, LDLRAD1, CCDC175,
FKBP1C, PLET1, CRTAM, KIF14, TAS2R19, CDHR4, PHGR1, ALDH3B2, CRABP1, CYP8B1, LHX4, GOLGA8H, ZNF536, PRR5-ARHGAP8, DNAJC5G, GRIA1, MOGAT3, NAPSA, ARSH, ADAMTS16, VIP
